Organism: Homo sapiens
Source: Harmonizome dataset Carcinogenome Chemical Perturbation Carcinogenicity Signatures
Set type: small molecule perturbation
Association: gene-small molecule perturbation associations by differential expression of gene following small molecule perturbation
Measurement: gene expression by L1000 assay

Increased expression (109):
PPARG SQOR VAT1 ANO10 ZFP36 HERC6 MAMLD1 CEMIP2 HSD17B11 RAP1GAP FHL2 GNAI1 OAS1 FAH POLD4 HSPA12A TP53I3 RSU1 SRP14 LPL RALB TNFRSF21 SMIM40 WASHC3 ANXA4
DRAP1 BMP4 MX1 MX2 ILK IFI35 FABP4 MVP ACOT9 SOCS2 PDCD6IP CRYZ UGT1A10 CNPY3 ETFA PLPP1 CDPF1 TXNRD1 ID1 INPP1 ALAS1 ISG15 OAS3 UGDH GCLM
PPA2 IFIT1 DNAJB1 CIB1 ETFB EMCN PPCS ACSL5 RAB11A TM4SF1 SNCG BECN1 NUDT9 USH1C TIMP4 DHRS7 DDX60 SEC11A CYTH1 HMOX1 MMRN2 SERPINE1 KCTD9 AOX1 AKR1B1
PRKCD AKR1C1 SRPX SERPINB6 EMC7 MAPK13 FOXF1 PLS1 CAPZA1 SNX3 IFIT5 HADHB HABP4 EIF6 RIPPLY2-CYB5R4 TNK1 AKR1C3 CDK2AP1 MT1M MKKS LILRA4 MCCC1 CSNK1G3 GPX2 MYL12B
STBD1 DKK1 CDA FOXA2 SQSTM1 NQO1 BTBD1 PLIN1 SPINK1

Decreased expression (134):
COG7, PROM1, CCNB1, GDPD5, PDLIM1, CXADR, KIF4A, AURKB, AUNIP, TBC1D31, NUSAP1, MPHOSPH8, LBR, TOPORS, BIRC5, EZH2, DDX10, KIF15, MAP4K4, SLC25A13, TRMT2B, SKI, TRMT5, POLR1G, RNF125,
SH2B2, CCNB2, CCNA2, CEP192, STMN1, CENPE, HMGN2, HMGCS1, CDKN1B, RFC3, NT5DC2, CCDC81, FOXM1, KNOP1, PLEKHS1, KLHL22, RBM28, XPO4, MGMT, KIF20A, TOP2A, MKS1, POU2F1, B4GAT1, DLGAP5,
LMNB1, ASPM, POLR1E, SMC3, NUP155, NCAPG2, UBE2O, ASF1B, BORA, KLHL26, SRR, CD19, TEAD4, GINS2, HIRA, CELSR2, SLC5A6, CD72, SEMA4C, NARS2, EYA2, UBE2C, MAST3, MACF1, NUFIP1,
KIF11, MYBBP1A, KPNA2, CDC45, VCPKMT, CLDN3, E2F1, LIAS, H2AZ2, RRM2, CHAF1B, BRCA1, MICAL3, ZNF573, MSL2, LDLRAP1, TMEM97, NYNRIN, TPX2, MYH10, BCL7A, WDR70, ABHD11, NUDT15, MMP9,
PLK1, CINP, SNRNP40, ZNF26, RMDN3, PIM2, NIPBL, POLR3E, SUZ12, MNS1, TTPAL, HAUS7, MRPS27, HAT1, TDP1, BUD23, MKI67, OIP5, SETD6, MAD1L1, EPB41L2, MCM10, NAIP, NCAPD2, CDK1,
AUTS2, CHIC2, SLC9A1, PGM1, MDN1, CDCA4, CEBPG, MCM6, RFC2

Set: CRCGN015_HEPG2_48H:A09
potassium 1h-indol-3-yl sulfate 11.59 um perturbation at 48 h in HEPG2 (Carcinogenome)
